Organism: Homo sapiens
Source: Enrichr library Sciplex Drug Perturbation Signatures 2025
Set type: genes differentially expressed after treatment with a drug or compound
Resource: https://jaspar.elixir.no/

Up-regulated or higher (498):
RAD21, FOXK2, CHST12, NACC2, RAB28, ITFG1, SKAP2, HMGB1, CRTC3, DDX1, NEDD9, CCNI, ZMYND11, RNASEH1, TM4SF1, S100A4, CALM1, RPS3, MISP, BAZ1B, STK38, SCAMP3, THSD7A, ROCK2, AKAP11,
RBM10, MARCHF7, ZFAND5, CATSPERB, NTN4, BRK1, RNPS1, GCLM, MGST3, NOL9, RAB33B, USP9X, ULK4, HPGD, CLU, SNRPD3, KIF18A, MPRIP, NTAQ1, KRT18, PDE3A, RDH11, PRR11, TENT2, RPLP1,
DIAPH1, TOP6BL, TAOK3, RPL38, DCLK2, GOLPH3, NEBL, KRT4, PTGR1, RPS4X, AKR1C2, ATF6B, DST, GTF2F1, IQGAP1, MAP7, TCP1, TOP1, TBCE, PBRM1, TNFRSF10A, MSL2, HNRNPDL, TNFAIP8, CNPY2,
EP400, USP22, RPS11, CCZ1B, KIAA1549, RDX, SF3B2, AGR2, THOC5, FBXL17, PHPT1, FLII, CHD8, RPL11, GLIS3, GNPAT, GBA2, SLC7A7, IGFBP3, KRT81, EBF1, FASN, EFCAB14, TBC1D5, NUP58,
EIF2S3, HEATR1, BCL2L1, PRRC2B, SSR2, GTF3C3, NACA, DPP7, IER3, RACK1, GOLIM4, ALDH3A1, NQO1, SLC2A1, VPS72, POLR2L, SLC6A6, EDF1, RPS12, HADHA, PSMA7, LRMDA, KPNB1, NAMPT, RTN4,
SLC3A2, RPSA, CENPP, NUDC, RPL37A, RPL3, TUBB, ARPC2, RPS5, ATP5F1B, CCDC91, CCT7, WAC, HACD3, GAB2, TMOD3, RPL18, ANXA2, USF2, SLC52A2, PTGES2, PSMD1, CXXC1, HDAC4, BLTP3B,
SWAP70, MYL6, SQSTM1, LRPPRC, PRDX5, KIF23, SYPL1, HTATIP2, UBA52, MGLL, GCN1, JAG1, MZT2A, CDC42EP4, RNF43, IDH1, VGLL4, CANX, SEC63, ZDHHC5, GNPDA1, RPL19, HSP90AA1, SYCP2, ARHGAP9,
ACTR2, ADAR, SERPINB6, CUL4B, KIF18B, CDC27, PLEKHB2, GAPDH, PRRC2C, BSG, ATOX1, COP1, RPL6, MOGAT1, GPRC5A, CDC42BPA, UBE2H, S100A10, GIPC1, PTPRJ, BRCA1, CTSB, SOX4, MAP1B, PDE10A,
MBOAT7, RSL1D1, GOLGB1, NAT8, KRT8, RPS6, RPL8, SNRPB, RPS2, DNAJC22, HSPB1, USP3, CALD1, EIF4G2, UGGT2, TKT, UQCRC2, PLXNB2, MTDH, ATP2A2, CHCHD3, SLC7A11, CENPO, DDX56, ATG9A,
GMDS, PUF60, GPR39, RBM3, TMX1, DDX46, AKR1C1, CCND3, ZFAND3, HSP90AB1, CCT5, NUDT5, EIF5B, TOB1, FOXRED2, FBXW7, PTER, AKR1C3, NDUFB9, GSTP1, ID3, CDK12, ERLEC1, CENPF, NAP1L1,
NUMA1, RPS23, NRCAM, CUEDC1, NEK1, RPS7, CHN1, DNAJA1, ITM2B, CD63, EIF3A, DNA2, ATAD5, RPS19, RPS14, SPTAN1, ACLY, NEK8, SFPQ, HOOK3, ANAPC11, TGFBR3, RPS21, VCL, PHB2,
RNF19A, OPN3, CCT3, CCNT1, RPL4, GPN1, LIMCH1, BMPR2, ADI1, RPL15, ATP2B1, UBL4A, NR1H2, RPL34, MAP4K4, MCM8, CNNM4, SHC1, PSMD2, RHOT1, PFN1, HSF1, ARFGEF1, TRIM37, TUBA1B,
H4C3, SCD, MPDU1, CLPTM1, MYG1, STIP1, AREG, ITGB1, SLC35F5, CYP20A1, REEP3, DPP3, LSG1, MTMR3, CHST11, LGALS12, RALGPS2, OPA3, EIF3I, COX8A, CYP4F3, DOCK10, UBR5, ENO1, ACTG1,
RPL7, SQLE, FMN1, PPP1R10, ASPM, TBC1D22A, PSMD14, RPL37, RPL13A, NR2F2, SPTBN1, RSRC1, HDGF, GULP1, TMEM131, SLC7A5, PKM, ZNF75D, GALNT1, NXPE3, LDLR, PPA1, UBC, RPS6KA3, UBE2D3,
RBBP6, TTC3, FAT1, NBEAL1, TANGO2, CACNB2, CNTN1, NR2C2, ELF3, MPZL1, PEAK1, HOMER2, HSPH1, CHD4, SYNGR2, FTH1, SYNE2, TP63, YME1L1, DIAPH2, HMGCS1, SCAF11, HDGFL3, GPC1, MYEOV,
WDR6, AGTPBP1, SLC2A13, RPL30, SLC38A10, RPL27A, RPS17, SH3RF2, RPL23, HAUS6, HSPD1, BASP1, IGF2BP1, COG7, TOR1AIP2, HSPA5, STAT6, TEAD1, RPS16, UBQLN1, LMAN2, LRIF1, DNAJC5, STIM1, SPINT2,
SNX17, AKR1B10, SNX27, METTL2B, KIF13B, CNST, NT5C3A, XRCC5, DEK, UBB, RPL7A, MYOF, MKI67, TUFM, SEC61A1, COPA, CPLX2, ANXA1, GPC6, NDUFS6, ADAM15, BRI3BP, CYP2S1, MYO19, CARMIL1,
RPL32, SLC5A6, MARCKS, RPS15, MTCL1, OSBPL10, APRT, DENND5B, GLG1, ABHD2, TPM3, MED13, SLPI, RUVBL1, LRP1B, MYO5C, RPN1, AAK1, SLC25A3, CLN6, PVR, TMEM41B, PXMP2, MUSK, ASCC1,
FIGN, POTEF, CRADD, RPS8, TUBA1C, GPX2, PLPP2, ALG3, FRK, HMGCR, G2E3, DCAF7, CALM2, MICAL3, MARCHF6, JADE1, KDELR1, ABLIM1, TSR1, DHX36, DMXL2, EIF5AL1, YWHAE, HSP90B1, SNX13,
BMP1, EIF4B, LAPTM4B, ALDH3B1, DCTN2, PPM1G, FTL, ARL6IP1, PPP1CB, ZBTB38, PHF14, CPLANE1, CCT2, NRIP1, CLSTN1, RPL31, CACNA2D1, SLC39A6, COPB1, ACTN4, PHACTR4, SLC45A4, TLR6

Down-regulated or lower (499):
AAGAB ABCC1 ABCC2 ABCC3 ABCC4 ABI2 ABR ABTB3 ACACA ACAP2 ACER3 ACSL3 ADAM17 ADAMTS10 AFF1 AGAP1 AGFG1 AGPS AHI1 AKAP13 AKT2 ANKRD17 ANTXR1 ANXA4 AOPEP
APBB2 APP APTX ARFGEF2 ARHGAP24 ARHGEF28 ARID1B ARIH1 ARPP19 ARRB1 ASAP1 ASH1L ASPH ASXL1 ATAD2 ATAD2B ATG7 ATP9A ATRX ATXN2 ATXN7L1 AUTS2 AVL9 AVPI1 BABAM2
BAZ1A BCAS3 BICC1 BICD1 BMERB1 BOD1L1 BRAF BRIP1 BTBD7 C2CD5 C5 CA12 CADM1 CAMK1D CAMK2D CAMK2G CAPNS1 CCDC57 CCNY CD2AP CDC42BPB CDC42SE2 CDK13 CDR2 CELF1
CELSR1 CEP112 CEP170 CFH CHD1L CHD9 CLIP2 CLMN CLTC CMIP CNKSR3 CNOT10 CNTNAP3 CNTNAP3B COA1 COG5 COMMD1 CP CPEB4 CPNE8 CREBBP CRLF3 CSGALNACT1 CSNK1D CSNK2A2
CTDSPL2 CTPS2 CUL3 CUX1 CYP24A1 DAPK1 DARS1 DCBLD2 DCP1A DENND1A DENND5A DGKD DHRS3 DHX57 DIP2B DLG1 DLG5 DNAAF9 DNM1L DOCK5 DPY19L3 DTNB DUSP16 DYNC2I1 ECE1
EEF2K EFNA5 EGLN1 EHBP1 EHMT1 EIF2AK2 EIF4EBP1 ELMO1 ELP4 EML4 ENAH ENOSF1 EPS15 EPS8 ERBIN ERC1 EVA1C EYA3 EZR FAF1 FAM107B FAM193A FAM222B FBXO17 FBXW11
FCHSD2 FGD6 FHIT FLNB FLOT1 FMNL2 FN1 FNBP4 FNDC3A FNDC3B FOSL1 FOXJ3 FOXP1 FRMD3 FUCA2 GALNT15 GAREM1 GDNF GJD3 GLYR1 GON4L GPATCH8 GPCPD1 GPRIN3 GRAMD1A
GRAMD1B GRN GSR GTF2I HGSNAT HIF1A HIP1 HLA-E HP1BP3 HPCAL1 IDE IGF1R IGF2BP2 IGFBP4 IL1R1 IL6ST INPP4B IPO9 IQGAP2 IQSEC2 ITGA3 JMJD1C KANK1 KANSL1 KCNT2
KDM4C KIAA1671 KIF13A KIFC3 KMT2C KMT2E KNTC1 KRT7 KYNU LAMB1 LGR4 LLGL2 LONRF2 LRP6 LRRFIP2 MACF1 MACROD2 MALT1 MAML3 MAP2K1 MAPK1IP1L MARK3 MBNL1 MDM2 MED13L
MEIS2 METTL16 MKLN1 MLLT10 MLPH MLXIP MON2 MORF4L1 MPG MRPL13 MSI2 MTA3 MTHFD1L MTUS1 MUC5AC MUC5B MYADM MYO10 MYO1E MYO9A NAA25 NBEA NCKAP1 NCKAP5 NCOA2
NCOA3 NCOA6 NCOR1 NCOR2 NEDD4 NFAT5 NFIA NFX1 NHS NHSL1 NIPBL NLK NPLOC4 NR1D2 NR4A1 NR6A1 NRDC NRG1 NRP1 NSMCE2 NSRP1 NUAK2 NUFIP2 NUMB NUP107
OLA1 OSBPL1A OSBPL9 OSGIN2 P4HB PACS1 PAFAH1B1 PAN3 PAPPA PARD3 PARN PARP4 PAWR PCED1B PCM1 PCNX1 PCNX2 PDE4B PDE4D PDE7A PDE7B PDE8A PDIA3 PDIA6 PDLIM5
PDS5A PDXDC1 PDZD8 PFKFB3 PHACTR2 PHLDB2 PHLPP2 PIK3CB PILRB PIP5K1A PITPNM2 PLCB1 PLEKHA6 PLPP1 PM20D1 PMEPA1 PNISR POFUT3 PPARG PPCDC PPFIA1 PPP1CA PPP1R12B PPP2CB PPP4R1
PPP4R3A PPP6C PPP6R2 PRC1 PRG2 PRKAB2 PRKCA PRKDC PROSER3 PRPF40A PRR14L PRTG PSD3 PSEN1 PTBP3 PTCD3 PTK2 PTP4A2 PTPN12 PTPRA PTPRF PTPRS PUM2 PXDN R3HDM1
RAB1A RAD51B RAI1 RALGAPA2 RAPH1 RARRES1 RASA2 RB1CC1 RBFOX2 RBFOX3 RCOR1 RERE RFX2 RFX7 RHOBTB1 RHPN2 RICTOR RILPL1 RIN2 RNF145 RNF213 RNGTT RPH3AL RPS6KB1 RUFY2
S100A11 S100A6 SBF2 SCAF8 SCFD1 SEL1L3 SEPTIN9 SERINC5 SERPINE1 SETD2 SETD7 SH3KBP1 SH3RF1 SHANK2 SHLD2 SIPA1L3 SLC22A3 SLC23A1 SLC25A12 SLC25A2 SLC30A5 SLC30A6 SLC37A3 SLCO3A1 SLTM
SMAD6 SMARCA4 SMARCAD1 SMARCC1 SMOX SMURF2 SMYD4 SND1 SNTB2 SNX24 SPACA6 SPAG9 SPATS2 SPG11 SREK1 SRSF4 SSH2 STRN3 STX8 STXBP5 STYXL1 SUCLG2 SUCO SUZ12 SYNRG
SYT1 TACC1 TACC2 TANC1 TAOK1 TBC1D8 TBK1 TCF12 TCF7L2 TENT4B TFPI THRB THSD4 TJP1 TLE1 TM4SF20 TMC5 TMEM123 TMEM245 TMEM65 TMPRSS4 TNFRSF10B TNPO1 TNPO3 TNRC6B
TNS3 TOM1L1 TRA2A TRAM1 TRAPPC8 TRERF1 TRIO TRPC1 TSEN2 TSPAN14 TTC28 TXNRD1 TYW1 UBAP2 UBASH3B UBE2B UBE2D2 UBE2E2 UBE2G1 UBE2Z UBR3 UBR4 USP15 USP32 USP34
USP53 UTRN VPS35L VPS50 VTI1A WDR7 WDR72 WTAP WWC2 WWOX WWTR1 XPO7 YAP1 YIPF4 ZBTB20 ZCCHC7 ZDHHC20 ZFAND6 ZMIZ1 ZMYM2 ZNF124 ZNF207 ZNF346 ZNF609

Gene list: A549 FILGOTINIB 10UM 24H
